Organism: Homo sapiens
Source: Enrichr library FANTOM6 lncRNA KD DEGs
Set type: genes differentially expressed after knockdown, knockout, mutation or overexpression of the named gene
Resource: https://fantom.gsc.riken.jp/6/

Up-regulated or higher (23):
- CEMIP (cell migration inducing hyaluronidase 1)
- RAPGEF3 (Rap guanine nucleotide exchange factor 3)
- RSPO3 (R-spondin 3)
- MGARP (mitochondria localized glutamic acid rich protein)
- SYT14 (synaptotagmin 14)
- ADORA2B (adenosine A2b receptor)
- SCARB1 (scavenger receptor class B member 1)
- LYPD6B (LY6/PLAUR domain containing 6B)
- FBXO32 (F-box protein 32)
- LRRFIP2 (LRR binding FLII interacting protein 2)
- NPC1 (NPC intracellular cholesterol transporter 1)
- GOLGA8A (golgin A8 family member A)
- RPS25 (ribosomal protein S25)
- STC2 (stanniocalcin 2)
- DKK1 (dickkopf Wnt signaling pathway inhibitor 1)
- RPS27 (ribosomal protein S27)
- FKBP1C (FKBP prolyl isomerase family member 1C)
- GK (glycerol kinase)
- HTRA1 (HtrA serine peptidase 1)
- RPL37 (ribosomal protein L37)
- GOLGA8B (golgin A8 family member B)
- ISCU (iron-sulfur cluster assembly enzyme)
- PSG5 (pregnancy specific beta-1-glycoprotein 5)

Down-regulated or lower (48):
- KIF2C (kinesin family member 2C)
- DCLK1 (doublecortin like kinase 1)
- OBI1 (ORC ubiquitin ligase 1)
- PTGR3 (prostaglandin reductase 3)
- SGO2 (shugoshin 2)
- PIGK (phosphatidylinositol glycan anchor biosynthesis class K)
- SLX4 (SLX4 structure-specific endonuclease subunit)
- HMBOX1 (homeobox containing 1)
- GAS6 (growth arrest specific 6)
- SETD3 (SET domain containing 3, actin N3(tau)-histidine methyltransferase)
- FBXW2 (F-box and WD repeat domain containing 2)
- NIF3L1 (NGG1 interacting factor 3 like 1)
- DAZAP1 (DAZ associated protein 1)
- RECQL (RecQ like helicase)
- EED (embryonic ectoderm development)
- KIAA0586 (KIAA0586)
- GREB1L (GREB1 like retinoic acid receptor coactivator)
- HMGB1P5 (high mobility group box 1 pseudogene 5)
- KLHL18 (kelch like family member 18)
- PUM2 (pumilio RNA binding family member 2)
- LBR (lamin B receptor)
- DENR (density regulated re-initiation and release factor)
- MED15 (mediator complex subunit 15)
- STAMBPL1 (STAM binding protein like 1)
- G3BP1 (G3BP stress granule assembly factor 1)
- WLS (Wnt ligand secretion mediator)
- IFT43 (intraflagellar transport 43)
- GINS4 (GINS complex subunit 4)
- SERAC1 (serine active site containing 1)
- PIMREG (PICALM interacting mitotic regulator)
- CALM3 (calmodulin 3)
- HMG20A (high mobility group 20A)
- CCDC34 (coiled-coil domain containing 34)
- SERPINH1 (serpin family H member 1)
- NSL1 (NSL1 component of MIS12 kinetochore complex)
- AGFG1 (ArfGAP with FG repeats 1)
- ZNF888 (zinc finger protein 888)
- TRMT6 (tRNA methyltransferase 6 non-catalytic subunit)
- ARL6IP1 (ARL6 interacting reticulophagy regulator 1)
- APP (amyloid beta precursor protein)
- CHAF1B (chromatin assembly factor 1 subunit B)
- CDCA2 (cell division cycle associated 2)
- SLC30A6 (solute carrier family 30 member 6)
- ATF5 (activating transcription factor 5)
- ESCO2 (establishment of sister chromatid cohesion N-acetyltransferase 2)
- GLI4 (GLI family zinc finger 4)
- MOB3A (MOB kinase activator 3A)
- CCDC138 (coiled-coil domain containing 138)

Set: RP11-150O12.1-ASO_C013368_01-DEGs
